Silenced gene: RNF213
Species: Homo sapiens
Database: CM4AI KOLF21J CRISPRi Gene Perturbation Atlas, Harmonizome

Up-regulated genes (217):
ABCC9, ABCG5, ADAD2, ADGRG7, AGAP2, ALDH1L1, ALG10B, ALMS1, ALOX15B, AMTN, ANKK1, ANKRD63, APOBEC4, AQP4, ART1, ASB17, ASCL2, ASCL3, ATF6, B4GALNT2, BDKRB2, BIN2, BNIP3, BNIPL, BTG4,
BTNL8, C13orf46, C14orf180, C15orf61, C1orf105, C22orf42, C3AR1, CABP4, CAMK2A, CD19, CD93, CD96, CDH5, CEACAM16, CEBPE, CIDEA, CIMIP6, CLEC12A, CNTNAP4, COL15A1, CORO1A, CRYZL1, CSAG3, CTRC, CX3CR1,
DAPL1, DBH, DDX28, DES, DNAJC22, DNASE1, DYNLT4, ERVW-1, ESPNL, ETV3L, EXOC1L, F11R, F8A3, FAIM2, FAM131C, FAM187B, FAM228A, FAM90A1, FGF13, GARIN6, GASK1A, GJB4, GNA12, GNRH2, GPR150,
GRAP, GREM2, GYS2, H2BC3, H4C14, HELZ, HHLA2, HLA-DQB1, HMGB2, HMOX1, HPD, HSPG2, IBSP, IL5RA, INTS2, IP6K3, IQGAP2, IRX1, IRX5, JAKMIP3, KCNA6, KCNIP3, KCNJ1, KCNK1, KLHDC8A,
LAMB4, LCNL1, LILRB5, LMAN2, LRAT, LRRC39, LVRN, LY6L, LYL1, METTL23, MIP, MLN, MOS, MRGPRX3, MTMR11, MYLK2, MZB1, NCCRP1, NDOR1, NGB, NIPAL4, NPAP1, NPY2R, OCSTAMP, OOSP1,
OR52I2, OR56B4, OXGR1, PABPC1L2B, PADI4, PAX4, PCDHGC4, PEAK3, PGBD5, PITX2, PLIN1, POU3F2, PPEF2, PPP2R2B, PRH2, PRSS38, PRSS54, PSMD5, RAD51AP2, RFPL3, RGS4, RHOXF2B, SCPPPQ1, SEMA5A, SENP7,
SERPINB3, SH2D1A, SHC2, SHISAL2A, SHOX, SKOR2, SLC23A3, SLC24A4, SLC25A21, SLC25A23, SLC26A3, SLC35G5, SLC38A3, SLC6A12, SLC6A17, SLC6A4, SLITRK6, SLX1A, SMIM38, SMIM43, SMLR1, SNAI2, SNAPC4, SOWAHA, SPAG8,
SPDYE2B, SPINK13, SPINK4, SPINK9, SRD5A2, STARD6, STK26, TARM1, TAS2R19, TBX10, TBX22, TDP2, TECRL, TEKT5, TEX12, TEX48, TGM4, TM4SF1, TMC1, TMEM169, TNS4, TRIM6, TRIM77, TSPYL6, TSSK4,
TYR, UBR7, UPK3A, UXT, VPS37A, VSTM5, WNT16, WNT2B, WNT6, XRCC5, ZAR1, ZEB2, ZFP92, ZNF503, ZNF665, ZNF705G, ZSWIM2
